Organism: Homo sapiens
Source: Harmonizome dataset LINCS L1000 CMAP Signatures of Differentially Expressed Genes for Small Molecules
Set type: small molecule perturbation
Association: gene-small molecule associations by differential expression of gene following small molecule perturbation
Measurement: gene expression by L1000 assay

Increased expression (104):
HSPA5, DNAJB9, CXCR4, MAFF, LARP6, STC1, CD55, TM4SF1, NDRG1, NT5E, TMEM45A, PDIA3, ATF3, CX3CR1, DAXX, MXI1, RGCC, ADM, MARCHF6, DDIT4, NIBAN1, ZNF160, HLA-B, XBP1, PAM,
VEGFA, STC2, JAG1, KCTD9, GPX2, IGL, LPAR1, HLA-C, AK4, BEX4, 1060P11.3, SERPINA1, VLDLR, IER5, ARHGEF2, TUBB6, TPBG, YIPF6, DDIT3, BNIP3L, KLF4, MT1M, MMP9, ACKR3, PTGS2,
NPIPB3, IGFBP5, SOD2, ZNF395, CA2, ATF4, HERPUD1, SLC38A1, BNIP3, HMOX1, KDM3A, ME1, GLRX, IGFBP2, HILPDA, TMEM158, CHAC1, AQP3, MAGT1, AMIGO2, TSPAN7, VCAM1, MYC, TNFAIP6, HYOU1,
HSPA6, FRZB, HBEGF, SLC39A14, KRT15, ALDOC, ZNF91, TNIP1, GRIA2, GJA1, TCEAL9, PLAU, P3H2, PTPRN2, CALR, RNASE4, TPD52, ASNS, GARS1, IFRD1, COCH, FADS1, FCGBP, SAT1, COXFA4L2,
HSPA1A, IGLL3P, CGRRF1, HSPA13

Decreased expression (42):
ACTA2, AKR7A2, AMFR, ANXA3, CALD1, CAMK2N1, CEMIP2, CLEC11A, COL9A3, ERBB3, ETV1, F5, FBLN1, GNAS, HOPX, ID1, IFI30, JADE1, JADE2, LDLRAP1, LTA4H, MAGEA3, MAGEA6, MARCKSL1, MEIS1,
MGLL, NACC2, NPC2, PEBP1, PIP4K2A, POLR2L, QDPR, RAB4A, SCYL3, SELL, SMARCA1, SNHG14, SRSF6, TLR4, TSEN2, UBL3, WASHC4

Gene set: BRD-K84895041_BMY 45778_A375_6.0_h_10.0_um
